Organism: Homo sapiens
Source: Harmonizome dataset Tahoe Therapeutics Tahoe 100M Perturbation Atlas
Set type: drug perturbation
Association: gene-drug perturbation associations by differential expression of gene following drug perturbation
Measurement: gene expression by RNA-seq

Increased expression (100):
GOLGB1, AKAP12, APP, TANC2, SMAD3, FN1, HNRNPU, COL6A3, CD44, VMP1, LAMA4, RAP1B, KMT2C, PRRC2C, CDC42BPA, ANKHD1, HSPA5, RAB7A, FAM13A, RBM39, INHBA, FNDC3B, NAP1L1, RPS27A, MMAB,
FLNB, OGA, FTH1, FMNL2, PRELID2, BRD2, MYH9, PHLDA1, MARK3, GARS1, EZR, METTL15, EEF2, VIM, CXCL8, INTS6, CD55, LMO7, RPLP2, ITGA6, ERBIN, KIF5B, DSPP, PABPC1, EIF1,
GOLGA4, ZBTB20, IMMP2L, CANX, SLC38A1, ARID4B, NCOR1, KANSL1, PLCB1, ZFAND3, ECT2, SEC31A, GNAS, RAD51B, ZMYM2, WDFY3, CEP350, GSK3B, GLS2, ESYT2, MYO1E, NUCB2, CLASP1, DLG1, RPL34,
SERPINE1, ZC3H11A, RPS6, PARP14, KDELR2, EGFR, NF1, CNKSR3, DST, KCMF1, ANO6, PTK2, DOCK5, RNF213, PPP2R2A, EHMT1, DDX60, ITGA2, REV3L, EIF2AK2, DSCAM, ATG7, HSP90AB1, HDLBP, SQSTM1

Decreased expression (100):
- PDE10A (phosphodiesterase 10A)
- TRIO (trio Rho guanine nucleotide exchange factor)
- IGF2 (insulin like growth factor 2)
- MCL1 (MCL1 apoptosis regulator, BCL2 family member)
- EXT1 (exostosin glycosyltransferase 1)
- SAMD4A (sterile alpha motif domain containing 4A)
- NAV2 (neuron navigator 2)
- PSD3 (pleckstrin and Sec7 domain containing 3)
- HMGA2 (high mobility group AT-hook 2)
- CDH13 (cadherin 13)
- ASPH (aspartate beta-hydroxylase)
- MAP4K4 (mitogen-activated protein kinase kinase kinase kinase 4)
- IGFBP3 (insulin like growth factor binding protein 3)
- GNB1 (G protein subunit beta 1)
- LIMS1 (LIM zinc finger domain containing 1)
- N4BP2L2 (NEDD4 binding protein 2 like 2)
- SMYD3 (SET and MYND domain containing 3)
- LAMB3 (laminin subunit beta 3)
- RABGEF1 (RAB guanine nucleotide exchange factor 1)
- ELL2 (elongation factor for RNA polymerase II 2)
- HSP90AA1 (heat shock protein 90 alpha family class A member 1)
- RPS19 (ribosomal protein S19)
- ENO1 (enolase 1)
- TPT1 (tumor protein, translationally-controlled 1)
- GIGYF2 (GRB10 interacting GYF protein 2)
- RPS8 (ribosomal protein S8)
- STC1 (stanniocalcin 1)
- MAML3 (mastermind like transcriptional coactivator 3)
- PDE4D (phosphodiesterase 4D)
- SIPA1L3 (signal induced proliferation associated 1 like 3)
- NDRG1 (N-myc downstream regulated 1)
- RPL23 (ribosomal protein L23)
- PARD3 (par-3 family cell polarity regulator)
- PKM (pyruvate kinase M1/2)
- ATP2B1 (ATPase plasma membrane Ca2+ transporting 1)
- DOCK4 (dedicator of cytokinesis 4)
- DPP10 (dipeptidyl peptidase like 10)
- GBE1 (1,4-alpha-glucan branching enzyme 1)
- PDE3A (phosphodiesterase 3A)
- COL5A1 (collagen type V alpha 1 chain)
- HOOK3 (hook microtubule tethering protein 3)
- YES1 (YES proto-oncogene 1, Src family tyrosine kinase)
- RPS25 (ribosomal protein S25)
- MYOF (myoferlin)
- DIAPH2 (diaphanous related formin 2)
- ATP11A (ATPase phospholipid transporting 11A)
- EFNA5 (ephrin A5)
- RBPJ (recombination signal binding protein for immunoglobulin kappa J region)
- PLOD2 (procollagen-lysine,2-oxoglutarate 5-dioxygenase 2)
- ZNF609 (zinc finger protein 609)
- KDM4C (lysine demethylase 4C)
- PPIB (peptidylprolyl isomerase B)
- RPLP1 (ribosomal protein lateral stalk subunit P1)
- GPRC5A (G protein-coupled receptor class C group 5 member A)
- RTN4 (reticulon 4)
- HSP90B1 (heat shock protein 90 beta family member 1)
- SOS1 (SOS Ras/Rac guanine nucleotide exchange factor 1)
- RPS12 (ribosomal protein S12)
- USP34 (ubiquitin specific peptidase 34)
- RPS3 (ribosomal protein S3)
- ERRFI1 (ERBB receptor feedback inhibitor 1)
- AGO3 (argonaute RISC catalytic component 3)
- FAF1 (Fas associated factor 1)
- BICD1 (BICD cargo adaptor 1)
- AREG (amphiregulin)
- GAPDH (glyceraldehyde-3-phosphate dehydrogenase)
- SF3B2 (splicing factor 3b subunit 2)
- HYOU1 (hypoxia up-regulated 1)
- TMBIM6 (transmembrane BAX inhibitor motif containing 6)
- GPATCH2 (G-patch domain containing 2)
- NIPBL (NIPBL cohesin loading factor)
- FBXO11 (F-box protein 11)
- BPTF (bromodomain PHD finger transcription factor)
- MYCBP2 (MYC binding protein 2)
- ITFG1 (integrin alpha FG-GAP repeat containing 1)
- HNRNPC (heterogeneous nuclear ribonucleoprotein C)
- RPL31 (ribosomal protein L31)
- SYT1 (synaptotagmin 1)
- DNAJC1 (DnaJ heat shock protein family (Hsp40) member C1)
- WSB1 (WD repeat and SOCS box containing 1)
- TES (testin LIM domain protein)
- ARGLU1 (arginine and glutamate rich 1)
- MORF4L2 (mortality factor 4 like 2)
- BAIAP2L1 (BAR/IMD domain containing adaptor protein 2 like 1)
- MT2A (metallothionein 2A)
- KCNMA1 (potassium calcium-activated channel subfamily M alpha 1)
- TMSB10 (thymosin beta 10)
- EPN2 (epsin 2)
- PPME1 (protein phosphatase methylesterase 1)
- MED13L (mediator complex subunit 13L)
- MAP3K5 (mitogen-activated protein kinase kinase kinase 5)
- ZNF638 (zinc finger protein 638)
- NRIP1 (nuclear receptor interacting protein 1)
- CRK (CRK proto-oncogene, adaptor protein)
- NCOR2 (nuclear receptor corepressor 2)
- ACBD3 (acyl-CoA binding domain containing 3)
- TENM3 (teneurin transmembrane protein 3)
- UBE2E2 (ubiquitin conjugating enzyme E2 E2)
- RACK1 (receptor for activated C kinase 1)
- VCL (vinculin)

Gene set: Demeclocycline_NCI-H596
Demeclocycline perturbation in NCI-H596 cell line (Tahoe Therapeutics)
